Organism: Rattus norvegicus
Source: Enrichr library DrugMatrix
Set type: genes differentially expressed in rat or human cells and tissues after a compound
Resource: https://ntp.niehs.nih.gov/drugmatrix/

Up-regulated or higher (322):
Acaa1b, Acaa2, Acadvl, Acp2, Acsl4, Acta2, Adh1c, Adtrp, Auh, Aif1, Ak4, Akap4, Akr1b1, Aldh6a1, Amfr, Ankrd13c, Anxa1, Apoa1, Apoe, Arl8a, Atp5f1a, Atp5mc1, Atp6v0b, Atp6v0e2, Atp6v1a,
Atp6v1f, Bbs2, Bdh2, Bola1, Bsg, Btf3, C1h11orf98, C1qa, C1qb, C1qc, C5h1orf210, Ca2, Calm3, Calml4, Carhsp1, Ccl2, Ccl6, Cd36, Cd53, Cd74, Cdc50a, Cebpd, Cela1, Chmp5, Chrac1,
Churc1, Ciao2b, Cib1, Cisd1, Clec4a3, Clpx, Cltrn, Cmbl, Cnot8, Col4a5, Comt, Cope, Cops4, Cox7a2l, Cp, Cr1l, Crb3, Crym, Ctsf, Ctsh, Ctsl, Ctss, Cubn, Cxcl1, Cyb5b,
Dcn, Ddc, Ddit4l, Decr1, Defb1, Dnaja2, Dpp4, Dpp7, Dus1l, Dusp11, Dynll1, Ehhadh, Eif3h, Eif4a1, Enpep, Ephx2, Eps8, Ethe1, Fahd2a, Farsb, Fcf1, Fcgr1a, Fcgr3a, Fcgrt, Fgl2,
Fmc1, Fmo5, Folr1, Fuca1, G0s2, G6pc1, G6pd, Gabarap, Gadd45gip1, Gamt, Gchfr, Gclm, Gda, Gdi2, Glul, Glyatl2, Gnmt, Gnpnat1, Golga7, Gpx8, Grpel1, Gsta2, Gsta3, Gstp1, Hadhb,
Hand1, Hao2, Hddc2, Hibadh, Hnrnpk, Hp, Hprt1, Hspa8, Hspe1, Ibsp, Id3, Igfbp3, Il1b, Il33, Ipo7, Itprid2, Ivd, Junb, Kdelr2, Klc4, L3hypdh, Lamtor1, Lamtor2, Lamtor4, Lcn2,
Ldha, Ldhal1, Lias, Lilrb4, LOC100910973, LOC120101643, Lrpap1, Ltap1, Lyz2, Macrod1, Maf, Mat2b, Mgp, Mif, Mrpl15, Mrpl53, Mrpl9, Mrps25, Mrps7, Nat8f3, Ncbp1, Ndfip1, Ndufa3, Ndufb10, Ndufb11,
Ndufb5, Ndufs2, Ndufv2, Nedd8, Nfe2l2, Nipsnap1, Nit2, Nme2, Npc2, Npm1, Nr1h4, Nsa2, Nudt16l1, Nupr1, Oplah, Ostf1, Pabir1, Pacc1, Park7, Paxx, Pbld1, Pck1, Pdcd6ip, Pdzk1ip1, Pfdn1,
Pfdn5, Phb2, Plac8, Pnpt1, Pold4, Polr2g, Ppp1ca, Prdx2, Prodh1, Psma4, Psma6, Psmb10, Psmb3, Psmb7, Psmc2, Psmd5, Psmd6, Psme1, Ptcd3, Ptpn6, Rab11a, Rab17, Rack1, Ran, Rarres2,
Rbis, Rbp1, Rexo2, Rhoc, Rilpl2, Rnf7, Rpl12, Rpl23, Rpl32, Rpl35a, Rpl39, Rpl6, Rps10, Rps11, Rps17, Rps19, Rps20, Rps3a, Rps5, Rps6, Rps8, Rpsa, RT1-Da, RT1-DMb, S100a4,
S100a9, Sar1b, Scoc, Sctr, Selenof, Selenoh, Sft2d1, Slc22a12, Slc25a25, Smad5, Smtnl2, Snrpb, Sod1, Sod2, Son, Spcs3, Spp1, Spp2, Sptlc1, Ssna1, Stt3b, Sub1, Sult1a1, Sult1c2a, Tarbp2,
Tbca, Tgm2, Tgoln2, Thap3, Thnsl2, Timm10, Timm8a1, Tm9sf2, Tmed7, Tmem11, Tmem128, Tmem147, Tmem205, Tmem223, Tmem252, Tmem256, Tnfsf12, Tns1, Tpd52l2, Tpt1, Trappc2, Trappc6a, Trim28, Tsc22d3, Tuba1b,
Txn1, Txnip, Tyrobp, Uba2, Ube2e2, Ubl3, Ugp2, Unc50, Upb1, Use1, Vmp1, Vnn1, Vps25, Vps29, Vsir, Washc3, Wfdc2, Wls, Yrdc, Zfp36, Zfp36l1, Zfp746

Down-regulated or lower (278):
Aadat Abca2 Abhd14a Abhd14b Abhd17c Acadm Acsm2 Acss2 Acy1 Acyp1 Adora3 Ahcy Ak3 Akr1a1 Akr7a3 Anpep Anxa5 Ap2m1 Apoo Araf Arpin Atf3 Atp5f1c Atp5f1d Atp5mc2
Atp5mc3 Atp5pb Atp5po Atp6ap2 Atp6v1c1 Atrnl1 Babam1 Banf1 Bckdk Bex3 Bkgd Bpnt1 Bri3 Bzw1 C13h1orf115 C17h6orf62-ps1 C18h18orf32 Calb1 Canx Capn15 Ccdc47 Ccr5 Cd63 Chkb Chmp6
Chst10 Ciapin1 Coa5 Cops6 Copz1 Cox19 Cox5a Cox7b Cpq Cpt1a Crat Crtap Cryab Cryz Ctbp1 Cwc27 Cxcl12 Cxxc5 Cycs Cyp2e1 Dapk1 Dcxr Degs1 Dek Dio1
Dstn Dusp2 Dusp3 Dusp7 Dynll2 Eci3 Eef2 Egf Ehd1 Eif3g Eif4g2 Eif5b-ps1 Epcam Espn Faap24 Fads1 Fam120a Fbln5 Fbp1 Fbxo9 Fbxw11 Fbxw5 Fh Fhl1 Flna
Fmo3 Fth1 Fxyd2 Gadd45a Gars1 Gatm Gc Gclc Gfm1 Ggh Gk Glb1 Glod5 Gpx3 Grhpr Gstt3 Gucy1b2 H1f0 Haao Hadh Hbs1l Hk1 Hmga2 Hmgn1 Hmgn3
Hnmt Hnrnpa1 Hnrnpm Hrg Hsbp1 Iah1 Ifrd1 Igsf11 Inhbe Kcna2 Pnp Krt7 Lactb2 Lamp1 Laptm4b LOC100125365 LOC103690178 LOC302085 LOC690109 Lrp2 Marchf6 Mbd3 Mgat3 Mgst1 Micos10
Minpp1 Mmp2 Mpc1 Mrfap1 Mrpl16 Mrpl45 Mrps16 Msmo1 Msrb1 Mtch2 Nap1l4 Ndel1 Ndufaf8 Nedd4l Nherf1 Nid2 Nit1 Nlgn2 Nnt Nptxr Nrep Nus1 Ola1 Osgin1 Oxa1l
Pacsin2 Pah Papss1 Pcca Pdlim4 Pecr Pgam1 Pgap6 Pgk1 Pgrmc1 Phpt1 Pkig Plau Plcg1 Popdc2 Ppfibp1 Prph Prxl2b Psat1 Psmc4 Psmd13 Psmd2 Psph PTHR1 Ptpn23
Pts Pttg1ip Pyroxd2 Ranbp1 Rbm8a Rdh16 Ren Retsat Rfc1 RGD1561181 RGD1564906 RGD1565889 Rhcg Rida Rnf10 Rnf5 Rpl10 Rpl10a Rpl29 Rps15 Rtl8a Samm50 Sars1 Scn4a Sdhb
Sdhd Secisbp2l Serp1 Sert1 Sesn1 Slc19a1 Slc22a1 Slc22a18 Slc22a2 Slc25a10 Slc25a3 Slc37a4 Slc38a2 Slc6a8 Smpd1 Snx3 Sostdc1 Sparc Spats2 Srsf5 Stard7 Stmn1 Stmp1 Dst Sumo3
Sypl1 Tacr1 Taldo1 Tatdn2 Tceal9 Tff3 Thada Tmed9 Tmem14c Tmem176a Tmem51 Tnfrsf12a Tollip Tpcn1 Trappc1 Tst Tubb4b Ugdh Umod Uqcrc2 Uso1 Vdac2 Vps51 Wbp2 Wsb2
Xpo1 Ywhah Znrf1

Gene list: Diclofenac-10 mg/kg in Corn Oil-Rat-Kidney-5d
